# AA-83-TW85_1uM

Organism: Homo sapiens
Source: Harmonizome dataset NIBR DRUG-seq U2OS MoA Box Gene Expression Profiles
Set type: drug perturbation
Association: gene-drug perturbation associations by differential expression of gene following drug perturbation
Measurement: gene expression by RNA-seq

Dose=1uM, 1,2-Dihydro-3H-naphtho(2,1-b)pyran-3-one, Histone Deacetylase SIRT2 Inhibitors targeting SIRT2 (Novartis, 5269)

Increased expression (3):
RNASEK, FBL, CD300LB

Link: https://pubchem.ncbi.nlm.nih.gov/compound/5269
